Set: LJP005 A375 24H-PD-0325901-3.33
Species: Homo sapiens
Database: Enrichr library LINCS L1000 Chem Pert
Set type: genes differentially expressed after treatment with a drug or compound
Resource: https://clue.io/

Up-regulated or higher (204):
PBXIP1 PTN BEX1 ZIC1 HLA-DRA WFDC1 AOPEP SPATA20 VAV3 OLFM4 POLD4 MATN2 METRN CIAO3 LAMB2 DBI RSRP1 OSR2 ORAI3 RABAC1 NUPR1 UBXN4 HLA-DRB1 ATP1A2 HLA-DMA
SERPINA3 JUP GBP2 CAPN3 NRCAM TFPI GOLGA8A GAA ERBB3 H2AC6 DDX17 CSF1R PIK3R1 MTSS1 HLA-E ST6GALNAC2 CHI3L1 GPRC5B CAPN1 VSIG4 SELENOP SLC6A8 A2M IFITM1 CRABP2
TXNIP SULF1 SEMA3B TNNT1 NOTCH1 SELENBP1 AHNAK2 MVP JUN RGS1 SYNE2 KRT14 IFI6 MINDY1 CCN3 SCPEP1 MYLK KLHL24 TP63 SOX4 H2BC12 ERBB2 SULT1A1 SLC35E2B CAV1
ATF3 TMEM45A ATP1B1 COL11A1 GSN GALNT2 SPON2 CD74 PLEKHB1 TRPS1 FGG C1RL IGFBP5 OLFML2A SCRG1 TM7SF2 DNAJB2 FCGBP C1R C14orf132 C1QB RETREG1 PCP4 ACKR3 TPSAB1
GJA1 IRF9 GAS1 CFD EFNA1 RARRES2 H2BC21 BTG1 PEG3 HOOK2 TCF25 VTCN1 PDLIM1 NEAT1 LMBRD1 PRUNE2 DECR1 MXRA5 GPM6B ADIRF SLC67A1 OBSL1 OSBPL9 MAGED2 PLPP1
CD14 PRSS23 COL21A1 TPSB2 STON1 CBLB THBS3 NDRG2 APOD BST2 NDRG1 SERF2 LOX NCAM1 NCK2 TRIM2 GPNMB CX3CR1 LIMK2 TPD52L1 ITGAV PDE4DIP SSPN SMARCD3 HBP1
PGGHG NFKBIA MAF MEF2C TF HCFC1R1 TPP1 ST6GAL1 SOX2 PDGFD SH3BGRL LITAF H2BC5 H1-2 PYCARD TMEM59 CLIC3 ITGB4 TAPBPL CFB PPIC COL18A1 ANXA4 SULT1A2 C3
TNS3 MFAP3L SERPINF1 ALDH3A2 HLA-DPA1 PAN2 REEP1 FOXO4 TRIM29 GSDMB DDR1 CRYAB YPEL5 LTBP3 FEZ1 MUC1 C1S BCL6 MXI1 CP DCN GSTM3 KRT15 HMGCR QPCT
GLUL TTC39A RPL31 NFIL3

Down-regulated or lower (188):
AGTR1, ALDH1A3, AMD1, ANO1, ANP32E, ANXA3, ASF1B, ASPM, AURKA, AURKB, BIRC5, BRCA1, CACYBP, CCDC86, CCNA2, CCNF, CD24, CDC20, CDC25A, CDC45, CDC6, CDCA3, CDK1, CDK2, CDKN3,
CEACAM1, CENPA, CENPE, CENPF, CENPN, CENPU, CEP55, CIT, CKS1B, CKS2, COL4A2, CST1, CXCL1, DBF4, DKK1, DLGAP5, DTL, DUSP4, DUSP5, DUSP6, ECT2, EFHD2, EIF4E, EIF4EBP1, ENC1,
EPHA2, EREG, ESPL1, ETV1, ETV4, EXO1, EXOSC9, EZH2, F2RL1, FABP5, FANCI, FCN1, FEN1, FKBP11, FOSL1, FOXM1, GAL, GDF15, GEM, GINS1, GINS2, GPRC5A, GTSE1, H2AZ1, HBEGF,
HJURP, HMGA1, HMGA2, HMGB2, HNRNPAB, HSP90AA1, HSPA8, HSPH1, IER3, IGFBP3, IGHM, ITGB5, KIF11, KIF14, KIF15, KIF18B, KPNA2, KRT18, LAMP5, LIF, LIG1, LMNB2, MAD2L1, MAFF, MAP2K3,
MCM10, MCM4, MCM7, MCUR1, MELK, MGLL, MICAL2, MICB, MKI67, MTHFD2, MYBL2, MYO10, NCAPG, NCAPH, NEIL3, NEK2, NET1, NFIB, NOLC1, NOP16, NRGN, NUSAP1, ODC1, ORC6, P2RX5,
PAICS, PARP2, PBK, PCLAF, PDLIM5, PFAS, PGC, PHLDA1, PHLDA2, PLK4, PMAIP1, PNP, POLE2, POLR1G, PPAT, PRC1, RACGAP1, RAD51, RFC2, RFC3, RFWD3, RGS4, RRM2, SFRP1, SH2B3,
SHCBP1, SLC20A1, SLC43A3, SMC4, SNRPB, SPC25, SPRY2, SPRY4, SPTAN1, SRM, SRSF3, SRSF7, STK17A, STX1A, TACC3, TCL1A, TDP1, TFAM, TFPI2, TIPIN, TLR4, TM4SF1, TMPO, TOP2A, TPX2,
TRIP13, TSPAN8, TUBG1, TXN, TYMS, UAP1, UBE2C, UBE2S, UCK2, UPP1, YKT6, YRDC, ZWINT
